# LJP006 HCC515 24H-AZD-8055-10

Organism: Homo sapiens
Source: Enrichr library LINCS L1000 Chem Pert
Set type: genes differentially expressed after treatment with a drug or compound
Resource: https://clue.io/

Up-regulated or higher (188):
AAMDC, ABCC3, ABCG1, AGA, ALDH3B1, AMDHD2, ANXA4, APEX1, ARMCX1, ASAH1, ASCL1, ASMTL, ATP5MC2, ATP6V1B2, ATP8A1, ATP9A, C1QA, C1QB, C3AR1, CAMLG, CCNG2, CD163, CD55, CDC25B, CDKN1B,
CEACAM6, CHI3L1, CIRBP, CITED2, CLEC7A, CREBL2, CRISP3, CSF1R, CTBS, CTSA, CTSB, CTSH, CTSL, CUTA, DAB2, DDX17, DNAJB9, DOCK4, DPP4, DUSP6, EIF3G, EIF3H, EIF4A2, EIF4B, ETV1,
EVI2A, FCGBP, FCGR1BP, FN1, FOXO4, GAA, GAB2, GABARAP, GATAD1, GLS, GM2A, GNPDA1, GNS, GOLGA8H, GPNMB, GPR137B, GPX3, GRN, GSN, H2AC6, H2BC5, HBP1, HERPUD1, HEXA, HEXB,
HMOX1, HS1BP3, IGBP1, IGF1R, IMPDH2, KCNJ15, KLF2, KLF6, KLHL24, KYNU, LAMP2, LETMD1, LGALS3, LMBRD1, LPAR6, LXN, MAF, MAFB, MAFF, MAGED2, MAOA, MAP1LC3B, MGST3, MINDY1, MNT,
MTSS1, MVP, MXI1, MXRA7, NAV2, NEAT1, NEU1, NFE2L1, NOP53, NPC1, NPC2, NR1D2, NUPR1, OSBPL1A, PAPSS2, PDGFC, PDGFD, PGLS, PIGP, PIK3IP1, PLEKHA5, PPIB, PPL, PROS1, PSAP,
RAB31, RAB9A, RAP1GAP, RAP2A, RBKS, RCBTB2, REEP5, RETREG2, RGS10, RIOK3, RNF13, RPL36, RRAGC, RRAGD, RSRP1, SAT1, SCAMP1, SCNN1A, SDCBP, SELENOP, SERINC3, SERPINF1, SFTPB, SGK1, SKAP2,
SLC16A6, SLC25A6, SLC34A2, SLC6A15, SNHG32, SPAG9, STAB1, STX7, SULT1C2, SYF2, TACC2, TACSTD2, TCEAL4, TCTA, TFPI, TFPI2, TIMP2, TPP1, TRA2A, TRAPPC6A, TSC22D3, TSPAN4, TUSC3, TXNIP, TYROBP,
UFM1, VAT1, VCAM1, VDAC1, VNN1, VSIG4, WASL, WDR13, WDR45, ZC2HC1A, ZMIZ1, ZNF185, ZNF277

Down-regulated or lower (141):
OLFM4 SLC5A6 PCCB VRK1 LUM ORC6 PDGFRA CEP55 CDC7 RFX5 NCAPG2 TCL1A CDC25A FADS1 PDE4B HNRNPAB RAD54L RAD51 SPC25 MCM3 DNMT1 FABP5 FEN1 MCM6 DDIT4
PRPF4 PBK IGFBP3 LMNB1 MCM2 EED NLRP2 BIRC5 FOSL1 CAV1 DDX21 MYCBP LIG1 TUBG1 CCND1 RCAN1 ZWINT LEF1 MCM5 GSTM3 EFNB2 MMP12 TK1 PIP5K1B ASF1B
NDC1 POLE2 CENPU RFC5 GMNN BRCA1 MYB CDK2AP1 MAD2L1 GBP1 TIAM1 DNAJC9 FASN CXCL8 NRN1 FANCI KIF18B HILPDA RFC4 SLC16A1 CHAF1A CDK2 MLLT11 TIMELESS NES
MELK FGFR3 CCL2 TFRC ICMT DTL CCNA2 EREG FABP1 SERPINE2 TRIP13 RAD51AP1 ALDH1A1 CTPS1 HMGCS2 HELLS TNC CCNF SORBS1 GINS2 ENAH TMEM158 RRM2 LTF SRSF7
TYMS UNG EIF5 PCK1 GINS1 MCAM EZH2 NASP RAD54B CCNE2 FABP7 SKP2 CXCL1 KLF4 PCOLCE2 RFC2 PCNA RFC3 EXO1 KPNA2 COL5A1 CNN3 GPER1 SHCBP1 TFDP1
RAD23B CDC6 TMEM47 ESR1 MCM10 PRKAR2B PYCR1 PLAC8 MYBL2 MCM4 EIF4E IGFBP5 GAL NOLC1 EGLN3 BAZ1A
